Organism: Rattus norvegicus
Source: Enrichr library DrugMatrix
Set type: genes differentially expressed in rat or human cells and tissues after a compound
Resource: https://ntp.niehs.nih.gov/drugmatrix/

Up-regulated or higher (349):
Abhd14b Abtb2 Acaa1b Acaa2 Acox1 Acsl1 Acta2 Adh1c Adhfe1 Adora3 Adss2 Adtrp Agrn Aifm1 Ak4 Akr1a1 Akr7a3 Aldh6a1 Amfr Ammecr1l Anapc2 Anp32a Anp32e Arid2 Atad1
Atp1b1 Atp1b3 Atp5mc2 Atp5mc3 Atp6ap2 Atp6v0e2 Atp6v1a Atp6v1c1 Bcap31 Bex3 Bzw1 C13h1orf115 C17h6orf62-ps1 C1qbp Camta2 Canx Ccdc47 Ccn2 Ccng1 Cd63 Cd74 Cdc42 Cdh1 Cdk19 Cdkn1a
Ces1c Cfl1 Chd1l Chd7 Chpt1 Ciapin1 Cisd1 Cldn3 Cldn7 Clpx Cmpk1 Cndp1 Coa5 Coprs Copz1 Cox18 Cpeb4 Cpq Crem Cryab Csrp1 Ctdsp1 Cth Ctsc Ctsd
Ctss Cux1-ps1 Cxcl10 Cyb5a Cyp1a1 Cyp2c6 Cyp2e1 Cyp3a23-3a1 Cyp51 Daam1 Dab2ip Dcph1 Ddx27 Decr1 Degs1 Dhtkd1 Dmgdh Dpp4 Dstn Dusp2 Dusp7 Echs1 Ednrb Eef1b2 Ehhadh
Eif4g2 Eif5 Emc10 Emc3 Epb41l5 Ephx1 Ephx2 Eps8 Esd Etf1 Etnk1 Ezr Fam107b Fbxw5 Fgf2 Fh Fhl1 Fkbp5 Fmo1 Folr1 G6pc1 Gabarap Gadd45a Gars1 Gclc
Gdf15 Ggh Gk Glyatl2 Gnb1 Gnmt Gpx3 Grn Gsta2 Gstm1 Gsta3 Gstp1 Gstt3 Herpud1 Hibadh Higd2a Hmga2 Hmgn1 Hmox1 Hnrnpa1 Hpcal1 Hspa5 Hypk Idh3g Ip6k2 Ipmk
Itgb1 Itm2c Itprid2 Ivns1abp Kcna2 Kiaa1191 Klf15 Klf9 Klk1b3 Pnp Kmo Kti12 Lamtor1 Ldha Ldhb LOC120101643 LOC120102456 Lrpap1 Lypla2 Macir Manba Map2k1 Me1 Mfn1 Mgat3
Mgp Mgst1 Micos10 Mif Minpp1 Mrfap1 Mrps18b Mtmr6 Napa Nat8f3 Ndrg1 Ndufaf8 Nherf1 Nipsnap1 Nlrp6 Nme1 Npm1 Nptxr Odc1 Oxa1l P4hb Pabir1 Pah Pbld1 Pcbp1
Pck1 Pdk2 Pecr Perp Pgam1 Pgap6 Pgrmc1 Pi4ka Pigr Pkig Plac8 Plau Plekhb2 Pnpla2 Popdc2 Ppcs Ppfia4 Ppm1b Ppp2ca Ppp2r1b Prdx1 Prelid1 Prodh1 Prph Prps1
Psat1 Psma1 Psmd3 Ptgds Pttg1ip Pxmp4 Pyroxd2 Rab11b Rab11fip5 Rab17 Rack1 Rapgef5 Rb1 Rbm8a Rbpms2 Retsat RGD1564906 Rhcg Rheb Rhoa Rin2 Rmnd5a Rnf10 Rnf181 Rnf5
Rnps1 Rock2 Rps8 Rraga Rrp7a RT1-Da RT1-DMb Rtl8a S100b Sap30bp Sdhb Selenbp1 Selenop Serp1 Sert1 Sesn1 Sf3b2 Slc12a2 Slc17a5 Slc22a12 Slc25a3 Slc25a33 Slc27a2 Slc38a3 Slc3a1
Slc4a4 Slc6a13 Slc6a18 Slc7a12 Slc7a7 Slc7a9 Slpi Smad5 Smagp Smim14 Snw1 Snx3 Snx5 Sod1 Spp1 Spsb1 Sptbn1 Srsf5 Stat3 Stmp1 Stradb Sult1c2a Dst Sumo3 Sypl1
Tacr1 Taldo1 Tcp1 Tff3 Thada Timcc Tle5 Tln2 Tmbim6 Tmed10 Tmed2 Tmem147 Tmem205 Tmem252 Tmem50b Tmt1a Tnfrsf12a Tns1 Tollip Tpm4 Tprg1l Tpt1 Tsc22d1 Tsc22d3 Tsku
Tst Tubb4b Txnip Uba2 Ube2b Ube2f Ube2z Ubqln1 Ugdh UGT1A6 Unc5a Upb1 Uso1 Usp2 Vamp2 Vmp1 Vps51 Wdr1 Wdr83os Wfdc2 Wls Ybx3 Zfp638

Down-regulated or lower (251):
Abca2 Acot9 Acsm2 Acy1 Ahcy Akt1 Ankrd10 Anpep Anxa1 Apcs Apoe Arap1 Arhgef18 Atp2b1 Atp5f1a Atp5mc1 Atp5mf Atp5po Atp6v0b Atrnl1 Babam2 Baz1b Bckdhb Bend5 Bkgd
Bola1 Bola3 Brox Btg2 Calb1 Camk2n1 Capn1 Cavin2 Cbs Ccdc126 Ccdc17 Ccl2 Cdipt Chchd3 Chordc1 Churc1 Clns1a Cltrn Col4a5 Comt Cops2 Cops4 Cox7b Ctsh Cx3cl1
Cxcl12 Cxxc5 Cycs Dcxr Ddc Defb1 Dio1 Dnaaf9 Dnajc15 Dnpep Dpp7 Dram2 Dus1l Eef2 Eif4e Enpep Entpd4 Epcam Espn Fahd2a Fat1 Fbln5 Flna Fmc1 Fos
Fth1 Fxyd2 G0s2 Gal Galnt11 Gatm Gchfr Gclm Gdi2 Glod5 Gpm6a Grhpr Gtf2b Gucy1b2 Hao2 Hexa Hipk1 Hnrnpm Hsd11b2 Hspa8 Hspe1 Ibsp Igfbp5 Inmt Ip6k1
Irf2bpl Jun Kank1 Kctd6 Kdelr2 Kif21a Lactb2 Lamp1 Laptm4b Ldhal1 LOC103690178 LOC302085 LOC690109 Lrp2 Luc7l2 Maged2 Map4k3 Marchf6 Marcks Mfn2 Mpc1 Mpst Mrpl11 Mrpl16 Mrpl53
Mrps23 Mrps33 Msrb1 Mtarc2 Mtx2 Mxd4 Ncbp1 Ncoa1 Ndufa5 Ndufb7 Ndufb8 Ndufs2 Ndufv2 Nf1 Nfe2l2 Nid2 Nit1 Nit2 Nme2 Nomo1 Nrep Nt5e Nudt7 Osgin1 Pacc1
Pacsin2 Park7 Pcca Pcolce Pdcd6ip Pfdn5 Pgcka1 Pitpnb Pmpca Pnrc1 Podxl Polr2g Pop5 Pphln1 Prxl2b Psma5 Psmb3 Psmc2 Psph PTHR1 Pts Rab29 Rab5if Ran Rbbp7
Rbis Rbp1 RGD1565157 Rida Rilpl2 Rmi1 Rnaset2 Rpl12 Rpl32 Rpl35a Rpl39 Rpl6 Rps11 Rps17 Rps19 Rps20 Rps3a Rps6 Rpsa Rreb1 S100a16 S100a4 Samm50 Sdf4 Selenof
Selenow Slc19a1 Slc22a1 Slc25a25 Slc25a30 Slc4a2 Snrnp27 Son Sostdc1 Sparc Spp2 Stmn1 Stt3b Sult1a1 Tagln2 Tbca Tceal9 Tfam Tgoln2 Thap4 Timm10 Timm13 Timm8a1 Tln1 Tmed7
Tmem14c Tmem204 Tmem223 Tmem256 Tmem51 Tmem97 Tpcn1 Trappc2 Tspan12 Txn1 Tyrobp Uap1l1 Ubl3 Umod Uqcc2 Uqcrh Urod Vdac2 Vdac3 Vegfa Vim Washc3 Xpo7 Xylb Zfp36l1
Zfp36l2

Set: Sulfaphenazole-1695 mg/kg in Water-Rat-Kidney-5d
